Organism: Homo sapiens
Source: PTMsigDB
Category: sites that change under a treatment, curated by PhosphoSitePlus

Proteins with sites that go up (13):
- CAMK2D (calcium/calmodulin dependent protein kinase II delta): T287 up; PMID 17627985, 19884317
- PRKAA1 (protein kinase AMP-activated catalytic subunit alpha 1): T183 up; PMID 16188906, 12391032, 15383373, 16600998, 19036825, 19884317
- MAPK3 (mitogen-activated protein kinase 3): T202 up; Y204 up; PMID 15308678, 14998784, 15297577, 16822962
- CAMK2G (calcium/calmodulin dependent protein kinase II gamma): T287 up; PMID 17627985, 19884317
- LIPE (lipase E, hormone sensitive type): S853 up; S855 up; PMID 16188906, 15308678
- ACACB (acetyl-CoA carboxylase beta): S222 up; PMID 16051629, 15383373, 16188906, 16600998, 12488245, 12391032 and 4 more
- SRF (serum response factor): S103 up; PMID 16690701, 17627985
- AKT1 (AKT serine/threonine kinase 1): S473 up; PMID 16188907, 16873412
- TBC1D1 (TBC1 domain family member 1): T596 up; S237 up; PMID 24247980, 26822091
- RPS6KB1 (ribosomal protein S6 kinase B1): T412 up; PMID 14998784, 16873412
- TBC1D4 (TBC1 domain family member 4): S704 up; PMID 19923418, 24247980, 26822091
- MAPK1 (mitogen-activated protein kinase 1): T185 up; Y187 up; PMID 15308678, 16822962, 15297577
- PRKAA2 (protein kinase AMP-activated catalytic subunit alpha 2): T172 up; PMID 12391032, 12413941, 16051629, 27327080

Proteins with sites that go down (2):
- EIF4EBP1 (eukaryotic translation initiation factor 4E binding protein 1): T46 down; T37 down; PMID 16873412, 19036825
- PDHA1 (pyruvate dehydrogenase E1 subunit alpha 1): S293 down; S300 down; PMID 17957032, 21680880

Signature: EXERCISE
